Organism: Homo sapiens
Source: Harmonizome dataset LINCS L1000 CMAP CRISPR Knockout Consensus Signatures
Set type: gene perturbation
Association: gene-gene associations by differential expression of gene A following perturbation of gene B
Measurement: gene expression by L1000 assay

Increased expression (250):
CDH1, OLFM4, FABP1, TSPAN7, GPX2, LGALS13, PCP4, GLOD4, OLFM1, ADH1B, CHEK2, GGH, DCXR, FCGBP, ACAT2, RPA3, TFF1, AGR2, CHRDL1, PLA2G2A, CEACAM7, ALDH7A1, MGP, CLCA1, NFATC3,
KRT20, LYZ, CXCL12, GPA33, FIS1, PRDX2, AOC1, SRPX, PSMD4, TFF3, FXYD6, PHLDA1, THYN1, SERPINF1, DES, ZBTB18, TMT1A, IGFBP4, MFAP4, CEACAM5, SORD, CYBA, PLN, FAR2, GPM6B,
TXNDC9, PKIA, MUC2, IL33, GNAS, GSTA4, LGALS4, MMP12, RRAGA, DNASE1L3, CCL20, PLGRKT, CEP15, LPXN, MYH11, SPINK4, LMOD1, LOXL1, ATP10B, ACOT7, SORBS1, CCL21, ANXA6, AKAP7, MOXD1,
TMEM158, DUOX2, ITM2C, FOXG1, JPT1, FERMT1, RFC5, COL6A3, SLC26A3, IGF1, DLGAP5, FABP7, SUCLG2, SPINK1, FKBP3, ITGAE, SEC23A, MT1M, STEAP1, CARMIL1, GPD1L, EMP2, DACH1, MT1E, MAD2L1,
NBL1, ZNF423, TSPYL5, IGFBP5, MT1H, EPHB2, MXRA8, FBP1, VRK1, PPP3CB, TST, ACP5, ZDHHC4, CNN1, TMEM38B, REG3A, B3GNT1, CCNB1, REG1B, DEFA5, ACSL5, TNS1, ATP1A2, ACAT1, GMDS,
PLIN2, CDKN1B, MT1F, FXYD1, KRT19, ENO2, PDLIM3, LMNB1, SLC37A4, NCAPD3, EAPP, GALNT12, GLB1, SPRY2, NRN1, AP1S2, RPS4Y1, GREB1, DMAC2L, CHKB, LXN, WASHC3, LSM2, LSM5, SRC,
SELENBP1, DEFA6, PRRX1, EPS8L3, CCNF, PCCA, PDGFRL, GNAL, FKBP1B, HADHA, NFIB, IFT52, TMEM14B, HMGB3, KLRB1, CDC42, ASCL1, SERPINB6, CDH17, DCK, PPARG, CDC20, CFDP1, ADD3, DMBT1,
ACTG2, LRP4, GSPT2, COL14A1, C14orf132, NUDT1, SATB2, FABP4, SEMA5A, TP53, HEPH, CD9, CAPG, ECI2, C7, ABHD2, STMN2, CTSK, COQ2, SLC30A9, ITM2A, PXMP2, ELN, INSIG1, PRKCB,
PRSS3, NEDD9, CD320, ZCCHC24, ACKR1, BEX1, FBLN1, MAP2K6, AKR7A2, GSTT1, SNRPD1, TSNAX, PARM1, ACTA2, FCMR, TSPAN8, LCP1, BCL2, CLCA4, ID4, SMAD2, ARL6IP1, ELOVL6, MT1G, C1orf174,
COMMD8, CCNI, A2M, SKIC8, PRKDC, CFD, TRMT5, CDO1, RARRES2, PTGDS, GTF2H5, NUDT11, ERLIN2, SRSF3, NDRG2, GLB1L2, FRZB, LTB, MARCKSL1, TMEM33, PAFAH1B3, ADH1C, MUC4, PRIM1, ADH5

Decreased expression (249):
SSBP2, MAP7, SCGB2A1, SLPI, S100A9, S100A8, SCGB1D2, KRT7, DNAJA3, CA2, RGCC, PTK2, HSPA1A, SCGB2A2, SGK1, CXCL10, KRT14, SERPINB2, PDZK1IP1, KLK5, SOD2, MYOF, FNDC3B, CRISP3, TNFSF10,
GAB2, ADM, COL4A5, CD40, DOCK9, KRT17, PDGFC, ANXA1, XIC, SLC31A2, JPT2, GADD45A, S100A12, NUPR1, EGR1, IL18, KRT23, PAK1, CAV2, LTF, CXCL9, AMIGO2, GPR37, MTCL1, CDR2L,
AKAP8, PRG2, DRAM1, SLCO3A1, GALNT7, BTG1, SLC1A3, ZNF395, ZDHHC11, TACSTD2, MNDA, PRSS21, CLDN1, PEG10, MAGEA3, PDZD2, PXDN, GRB7, LIMCH1, MTRR, DEPTOR, MUC16, HS2ST1, KLK7, PROM1,
TGFB1, CHST15, PERP, SERPINA1, DEFB1, MAN2A1, AZU1, GJA1, MYRF, HSPA4L, ARNT2, CLC, CFB, CXADR, MET, PPL, SLC34A2, PLAAT3, ZNF83, NPR3, GUSBP3, KRT16, ELANE, CD55, TLE4,
YBX3, ZNF91, FOLR1, PILRB, HOMER3, RNASE2, PLK2, NEAT1, DAPK1, VNN1, NPIPB3, TYMP, ZBED2, TNFRSF12A, DNAJC6, WSB1, MVP, RPL10, DPP4, PAEP, MBNL2, ANXA3, GBP1, DUSP1, RAPGEF2,
RAPGEF5, CD14, KLK10, CXCL11, NFE2, PXDC1, F13A1, PRTN3, RASGRP3, KLK8, GABRE, TMEM45A, PKP4, FADS3, MGRN1, TFEC, DAB2, SLC38A1, TNFSF4, DEPP1, NNMT, LEPROT, TRIB3, PPP1R15A, COG7,
DDX21, PAWR, CLEC2B, MYC, CLDN10, TUFT1, ACSL1, CST1, EXT1, GNAI1, SLC7A11, TLR2, BBOX1, KLF6, KAZN, PGRMC2, LIMK2, EFNA1, IFI44L, CITED2, EIF2AK3, MICAL3, JUP, TGFA, USP32P2,
ZNF750, CLCA2, MAPK8IP3, CTSA, RAB8A, TMCC1, TM4SF1, TPM4, CUX1, PDGFD, FRY, BEX4, KRT6B, TMEM132A, NXN, NPIPA1, KANK1, CADM1, MYO1E, ORC1, MS4A3, MYO6, TIMM22, ZNF160, SLC12A8,
RND3, IGLL1, SLC39A8, PLK1, MPO, PLXND1, RABGGTB, TTLL7, JUNB, ABLIM1, ZKSCAN1, SLC39A14, AMOTL2, PKD1P1, LOXL2, STXBP2, FOXO1, PRAME, PELI1, ROGDI, HOXB2, AKAP9, PLXNB2, CPM, NCF2,
TASOR2, AMDHD2, CDH13, REXO2, MCM2, VTCN1, H1-2, MAP3K7CL, H2BC5, TMEM131L, TFAP2C, RSRP1, IFIT3, PDPK1, MAG, CGA, RBMS1, AIM2, PDXDC1, CCNA2, BICC1, ABCC1, DNAJB2, SERPINH1

Gene list: LINGO3
leucine rich repeat and Ig domain containing 3 (NCBI Entrez Gene Database, 645191)
Link: https://ncbi.nlm.nih.gov/gene/645191
